Organism: Homo sapiens
Source: Harmonizome dataset Tahoe Therapeutics Tahoe 100M Perturbation Atlas
Set type: drug perturbation
Association: gene-drug perturbation associations by differential expression of gene following drug perturbation
Measurement: gene expression by RNA-seq

Increased expression (100):
AKAP12, ITGA2, ERRFI1, SVIL, DCBLD2, ASPH, GBE1, SAMD4A, FAM107B, HIVEP2, MBNL2, PLCB1, CRIM1, GAPDH, PDLIM5, ERN1, IGFBP1, NDRG1, CD55, PALLD, EGFR, TNS1, EEF1A1, INTS6, TNFRSF21,
JAG1, RPS2, PGAM4, GOLGB1, FRMD5, FAT1, SPATS2L, KYNU, PTPRN2, CTNNAL1, FOSB, TPM3, ADARB1, FOXP1, PPARD, ARHGAP9, RASA2, GRB10, CSGALNACT2, BNIP3L, NPM1, IGFBP3, PHLDA1, FAM13A, TGFBR2,
STK17A, RAB3B, ABTB2, MYADM, USP53, RPL21, AHR, SPSB1, PITPNC1, MBNL1, PGM3, MAML2, LMO7, FTH1, ITGA6, ZSWIM6, EFL1, KALRN, GPRC5A, CAPN2, KCNMA1, TLN1, BRD2, CAPRIN2, FHL2,
RPS7, SYNE1, ATXN1, SEMA4A, MTSS1, ASAP1, NFE2L1, ASAP2, EXT1, SORBS1, TFF1, EFNA5, DCBLD1, NR3C1, MYOF, SRGAP1, F2RL1, MICAL2, EZR, ERI2, BNIP3, EMP1, GOSR2, CXCL8, MAML3

Decreased expression (100):
- APOB (apolipoprotein B)
- SERPINE1 (serpin family E member 1)
- C3 (complement C3)
- IGF2 (insulin like growth factor 2)
- SERPINA1 (serpin family A member 1)
- FN1 (fibronectin 1)
- LRMDA (leucine rich melanocyte differentiation associated)
- GPC3 (glypican 3)
- SCD (stearoyl-CoA desaturase)
- FNDC3B (fibronectin type III domain containing 3B)
- SERPINA3 (serpin family A member 3)
- FBF1 (Fas binding factor 1)
- TPT1 (tumor protein, translationally-controlled 1)
- APOA2 (apolipoprotein A2)
- ACSL4 (acyl-CoA synthetase long chain family member 4)
- TF (transferrin)
- RBM39 (RNA binding motif protein 39)
- FTL (ferritin light chain)
- CP (ceruloplasmin)
- PEG3 (paternally expressed 3)
- AHSG (alpha 2-HS glycoprotein)
- SOD2 (superoxide dismutase 2)
- RERE (arginine-glutamic acid dipeptide repeats)
- RPL11 (ribosomal protein L11)
- TMEM123 (transmembrane protein 123)
- EML4 (EMAP like 4)
- ENO1 (enolase 1)
- ITPR2 (inositol 1,4,5-trisphosphate receptor type 2)
- RALGAPA2 (Ral GTPase activating protein catalytic subunit alpha 2)
- MAP4K4 (mitogen-activated protein kinase kinase kinase kinase 4)
- A2M (alpha-2-macroglobulin)
- JMJD1C (jumonji domain containing 1C)
- APOE (apolipoprotein E)
- SDC4 (syndecan 4)
- TRIM26 (tripartite motif containing 26)
- ROBO1 (roundabout guidance receptor 1)
- HSPD1 (heat shock protein family D (Hsp60) member 1)
- PTPRM (protein tyrosine phosphatase receptor type M)
- LYZ (lysozyme)
- GNAS (GNAS complex locus)
- PTCHD4 (patched domain containing 4)
- PTPRK (protein tyrosine phosphatase receptor type K)
- MDM2 (MDM2 proto-oncogene)
- MSI2 (musashi RNA binding protein 2)
- IGF1R (insulin like growth factor 1 receptor)
- RNF213 (ring finger protein 213)
- RPS24 (ribosomal protein S24)
- ZFAND3 (zinc finger AN1-type containing 3)
- RPLP1 (ribosomal protein lateral stalk subunit P1)
- CPE (carboxypeptidase E)
- ZNF644 (zinc finger protein 644)
- P4HA1 (prolyl 4-hydroxylase subunit alpha 1)
- ZMYND8 (zinc finger MYND-type containing 8)
- NKD1 (NKD inhibitor of Wnt signaling pathway 1)
- MT2A (metallothionein 2A)
- PABPC1 (poly(A) binding protein cytoplasmic 1)
- RRBP1 (ribosome binding protein 1)
- GPC6 (glypican 6)
- MAN1A1 (mannosidase alpha class 1A member 1)
- SELENOP (selenoprotein P)
- UBE2D2 (ubiquitin conjugating enzyme E2 D2)
- ITIH2 (inter-alpha-trypsin inhibitor heavy chain 2)
- RBM25 (RNA binding motif protein 25)
- HSP90AA1 (heat shock protein 90 alpha family class A member 1)
- HNRNPU (heterogeneous nuclear ribonucleoprotein U)
- ELL2 (elongation factor for RNA polymerase II 2)
- AMBP (alpha-1-microglobulin/bikunin precursor)
- AFDN (afadin, adherens junction formation factor)
- PTPN12 (protein tyrosine phosphatase non-receptor type 12)
- RPLP0 (ribosomal protein lateral stalk subunit P0)
- TM4SF1 (transmembrane 4 L six family member 1)
- BIRC6 (baculoviral IAP repeat containing 6)
- SNTB1 (syntrophin beta 1)
- ABCA5 (ATP binding cassette subfamily A member 5)
- PTK2 (protein tyrosine kinase 2)
- SOX5 (SRY-box transcription factor 5)
- EIF3A (eukaryotic translation initiation factor 3 subunit A)
- ZBTB20 (zinc finger and BTB domain containing 20)
- TMSB10 (thymosin beta 10)
- TM9SF3 (transmembrane 9 superfamily member 3)
- EHBP1 (EH domain binding protein 1)
- VCL (vinculin)
- RPL35A (ribosomal protein L35a)
- MATR3 (matrin 3)
- GPAM (glycerol-3-phosphate acyltransferase, mitochondrial)
- DNAH17 (dynein axonemal heavy chain 17)
- APOA1 (apolipoprotein A1)
- BMPR2 (bone morphogenetic protein receptor type 2)
- RPS19 (ribosomal protein S19)
- RPS6 (ribosomal protein S6)
- ARID1B (AT-rich interaction domain 1B)
- FARP1 (FERM, ARH/RhoGEF and pleckstrin domain protein 1)
- PEG10 (paternally expressed 10)
- ERO1A (endoplasmic reticulum oxidoreductase 1 alpha)
- QKI (QKI, KH domain containing RNA binding)
- PTTG1IP (PTTG1 interacting protein)
- TFPI (tissue factor pathway inhibitor)
- RAB1A (RAB1A, member RAS oncogene family)
- ARFGEF2 (ARF guanine nucleotide exchange factor 2)
- CDKAL1 (CDKAL1 threonylcarbamoyladenosine tRNA methylthiotransferase)

Gene list: Afatinib_HepG2/C3A
Afatinib perturbation in HepG2/C3A cell line (Tahoe Therapeutics)
